Organism: Homo sapiens
Source: Enrichr library LINCS L1000 Chem Pert
Set type: genes differentially expressed after treatment with a drug or compound
Resource: https://clue.io/

Up-regulated or higher (106):
- SRC (SRC proto-oncogene, non-receptor tyrosine kinase)
- KLK8 (kallikrein related peptidase 8)
- PLSCR2 (phospholipid scramblase 2)
- L1CAM (L1 cell adhesion molecule)
- KIF15 (kinesin family member 15)
- ZRSR2 (zinc finger CCCH-type, RNA binding motif and serine/arginine rich 2)
- ESR1 (estrogen receptor 1)
- CNOT3 (CCR4-NOT transcription complex subunit 3)
- APOA1 (apolipoprotein A1)
- ULK2 (unc-51 like autophagy activating kinase 2)
- POLR3F (RNA polymerase III subunit F)
- RIMS2 (regulating synaptic membrane exocytosis 2)
- WASHC3 (WASH complex subunit 3)
- ACSF2 (acyl-CoA synthetase family member 2)
- SQLE (squalene epoxidase)
- PPFIBP2 (PPFIB scaffold protein 2)
- PATJ (PATJ crumbs cell polarity complex component)
- YRDC (yrdC N6-threonylcarbamoyltransferase domain containing)
- FERMT2 (FERM domain containing kindlin 2)
- NOL7 (nucleolar protein 7)
- RTN3 (reticulon 3)
- CEP72 (centrosomal protein 72)
- CWC25 (CWC25 spliceosome associated protein)
- PLXDC1 (plexin domain containing 1)
- CLU (clusterin)
- IER3IP1 (immediate early response 3 interacting protein 1)
- RFX1 (regulatory factor X1)
- RENBP (renin binding protein)
- CEP104 (centrosomal protein 104)
- ID4 (inhibitor of DNA binding 4)
- INPP5B (inositol polyphosphate-5-phosphatase B)
- SLC29A1 (solute carrier family 29 member 1 (Augustine blood group))
- NEU2 (neuraminidase 2)
- TMPRSS3 (transmembrane serine protease 3)
- IFNW1 (interferon omega 1)
- SLC22A1 (solute carrier family 22 member 1)
- PMPCB (peptidase, mitochondrial processing subunit beta)
- PPIA (peptidylprolyl isomerase A)
- ASAP2 (ArfGAP with SH3 domain, ankyrin repeat and PH domain 2)
- DEFB1 (defensin beta 1)
- ARHGEF10 (Rho guanine nucleotide exchange factor 10)
- SLC30A10 (solute carrier family 30 member 10)
- VEGFA (vascular endothelial growth factor A)
- ZPBP (zona pellucida binding protein)
- POP5 (POP5 ribonuclease P/MRP subunit)
- NRXN2 (neurexin 2)
- CRELD2 (CRELD disulfide isomerase 2)
- RNASEH2A (ribonuclease H2 subunit A)
- TCF12 (transcription factor 12)
- HAVCR1 (hepatitis A virus cellular receptor 1)
- ZNF93 (zinc finger protein 93)
- COCH (cochlin)
- MYC (MYC proto-oncogene, bHLH transcription factor)
- RAMP2 (receptor activity modifying protein 2)
- SLC17A2 (solute carrier family 17 member 2)
- CEP68 (centrosomal protein 68)
- ENSA (endosulfine alpha)
- TM9SF1 (transmembrane 9 superfamily member 1)
- SERPINB3 (serpin family B member 3)
- MMP1 (matrix metallopeptidase 1)
- FOXM1 (forkhead box M1)
- ATP6V0A1 (ATPase H+ transporting V0 subunit a1)
- BMP15 (bone morphogenetic protein 15)
- SLC38A6 (solute carrier family 38 member 6)
- IL22RA1 (interleukin 22 receptor subunit alpha 1)
- KHDC1L (KH domain containing 1 like)
- PLXNB1 (plexin B1)
- NPR3 (natriuretic peptide receptor 3)
- SLC38A7 (solute carrier family 38 member 7)
- IFI44L (interferon induced protein 44 like)
- LAMP2 (lysosome associated membrane protein 2)
- POLB (DNA polymerase beta)
- HTR3A (5-hydroxytryptamine receptor 3A)
- OPRPN (opiorphin prepropeptide)
- DTNA (dystrobrevin alpha)
- KCNK5 (potassium two pore domain channel subfamily K member 5)
- OGFRL1 (opioid growth factor receptor like 1)
- CACNB2 (calcium voltage-gated channel auxiliary subunit beta 2)
- ADCYAP1R1 (ADCYAP receptor type I)
- DTX2 (deltex E3 ubiquitin ligase 2)
- ANK1 (ankyrin 1)
- CNOT8 (CCR4-NOT transcription complex subunit 8)
- MIA2 (MIA SH3 domain ER export factor 2)
- SRPK3 (SRSF protein kinase 3)
- CACNA1G (calcium voltage-gated channel subunit alpha1 G)
- NPDC1 (neural proliferation, differentiation and control 1)
- ADCK2 (aarF domain containing kinase 2)
- PRKG1 (protein kinase cGMP-dependent 1)
- SLC3A2 (solute carrier family 3 member 2)
- TBX10 (T-box transcription factor 10)
- ARHGAP28 (Rho GTPase activating protein 28)
- NPR2 (natriuretic peptide receptor 2)
- IFNGR1 (interferon gamma receptor 1)
- MPP3 (MAGUK p55 scaffold protein 3)
- PPP6R1 (protein phosphatase 6 regulatory subunit 1)
- MOCS2 (molybdenum cofactor synthesis 2)
- NRXN3 (neurexin 3)
- TMEM144 (transmembrane protein 144)
- NPY4R (neuropeptide Y receptor Y4)
- SNAPC3 (small nuclear RNA activating complex polypeptide 3)
- DR1 (down-regulator of transcription 1)
- ZNRF4 (zinc and ring finger 4)
- PODXL (podocalyxin like)
- COL4A3 (collagen type IV alpha 3 chain)
- P2RY2 (purinergic receptor P2Y2)
- ABCE1 (ATP binding cassette subfamily E member 1)

Down-regulated or lower (102):
- ABCC6 (ATP binding cassette subfamily C member 6)
- ABCF3 (ATP binding cassette subfamily F member 3)
- ACTG1 (actin gamma 1)
- ADAMTS9 (ADAM metallopeptidase with thrombospondin type 1 motif 9)
- ADM (adrenomedullin)
- ADRB2 (adrenoceptor beta 2)
- AK2 (adenylate kinase 2)
- AKR1C1 (aldo-keto reductase family 1 member C1)
- ALG8 (ALG8 alpha-1,3-glucosyltransferase)
- ALX3 (ALX homeobox 3)
- ANGPT1 (angiopoietin 1)
- AOX1 (aldehyde oxidase 1)
- AP1M2 (adaptor related protein complex 1 subunit mu 2)
- AP3S2 (adaptor related protein complex 3 subunit sigma 2)
- AQP1 (aquaporin 1 (Colton blood group))
- ARFGEF1 (ARF guanine nucleotide exchange factor 1)
- ARHGAP35 (Rho GTPase activating protein 35)
- ARL3 (ARF like GTPase 3)
- ASGR2 (asialoglycoprotein receptor 2)
- ASPM (assembly factor for spindle microtubules)
- ASPN (asporin)
- ATP6V0E1 (ATPase H+ transporting V0 subunit e1)
- ATXN7L1 (ataxin 7 like 1)
- B4GALT1 (beta-1,4-galactosyltransferase 1)
- BAMBI (BMP and activin membrane bound inhibitor)
- BECN1 (beclin 1)
- BMP7 (bone morphogenetic protein 7)
- BRCA1 (BRCA1 DNA repair associated)
- BTBD3 (BTB domain containing 3)
- C2 (complement C2)
- CADM4 (cell adhesion molecule 4)
- CCDC106 (coiled-coil domain containing 106)
- CCDC25 (coiled-coil domain containing 25)
- CCDC40 (coiled-coil domain 40 molecular ruler complex subunit)
- CCDC81 (coiled-coil domain containing 81)
- CCL18 (C-C motif chemokine ligand 18)
- CCL5 (C-C motif chemokine ligand 5)
- CD59 (CD59 molecule (CD59 blood group))
- CD86 (CD86 molecule)
- CDK2 (cyclin dependent kinase 2)
- CEP83 (centrosomal protein 83)
- CERS4 (ceramide synthase 4)
- CHRNG (cholinergic receptor nicotinic gamma subunit)
- CLDN3 (claudin 3)
- CLN5 (CLN5 lysosomal BMP synthase)
- COBLL1 (cordon-bleu WH2 repeat protein like 1)
- COX5B (cytochrome c oxidase subunit 5B)
- CRLF2 (cytokine receptor like factor 2)
- CROCC (ciliary rootlet coiled-coil, rootletin)
- CTNNA1 (catenin alpha 1)
- DLG3 (discs large MAGUK scaffold protein 3)
- DNAJC4 (DnaJ heat shock protein family (Hsp40) member C4)
- DNAJC9 (DnaJ heat shock protein family (Hsp40) member C9)
- DPYD (dihydropyrimidine dehydrogenase)
- DPYSL4 (dihydropyrimidinase like 4)
- EDA (ectodysplasin A)
- EHMT1 (euchromatic histone lysine methyltransferase 1)
- EIF1 (eukaryotic translation initiation factor 1)
- EML3 (EMAP like 3)
- ESRRA (estrogen related receptor alpha)
- FAM13A (family with sequence similarity 13 member A)
- FBLN5 (fibulin 5)
- FLT1 (fms related receptor tyrosine kinase 1)
- GABRE (gamma-aminobutyric acid type A receptor subunit epsilon)
- GALNT1 (polypeptide N-acetylgalactosaminyltransferase 1)
- GATA3 (GATA binding protein 3)
- GP2 (glycoprotein 2)
- HADHB (hydroxyacyl-CoA dehydrogenase trifunctional multienzyme complex subunit beta)
- HDC (histidine decarboxylase)
- HDGFL3 (HDGF like 3)
- HGFAC (HGF activator)
- HIKESHI (heat shock protein nuclear import factor hikeshi)
- HLF (HLF transcription factor, PAR bZIP family member)
- HLTF (helicase like transcription factor)
- HNRNPH2 (heterogeneous nuclear ribonucleoprotein H2)
- HPRT1 (hypoxanthine phosphoribosyltransferase 1)
- IFNA2 (interferon alpha 2)
- JADE2 (jade family PHD finger 2)
- KDM5A (lysine demethylase 5A)
- LAMA3 (laminin subunit alpha 3)
- MAPKBP1 (mitogen-activated protein kinase binding protein 1)
- MNAT1 (MNAT1 component of CDK activating kinase)
- NFE2L2 (NFE2 like bZIP transcription factor 2)
- PAK6 (p21 (RAC1) activated kinase 6)
- PIN1 (peptidylprolyl cis/trans isomerase, NIMA-interacting 1)
- PLPP1 (phospholipid phosphatase 1)
- PRKACA (protein kinase cAMP-activated catalytic subunit alpha)
- RAI14 (retinoic acid induced 14)
- RBM15B (RNA binding motif protein 15B)
- RBM6 (RNA binding motif protein 6)
- RFC2 (replication factor C subunit 2)
- RSRP1 (arginine and serine rich protein 1)
- SGCB (sarcoglycan beta)
- TCERG1 (transcription elongation regulator 1)
- TEAD3 (TEA domain transcription factor 3)
- TIMM17B (translocase of inner mitochondrial membrane 17B)
- TP53 (tumor protein p53)
- TPD52L2 (TPD52 like 2)
- TSPAN4 (tetraspanin 4)
- TXNDC9 (thioredoxin domain containing 9)
- WDR83OS (WD repeat domain 83 opposite strand)
- ZNF586 (zinc finger protein 586)

Gene list: CPC006 NCIH508 6H-6-diazo-5-oxo-l-norleucine-40.0
